Organism: Homo sapiens
Source: CM4AI KOLF21J CRISPRi Gene Perturbation Atlas, Harmonizome

Up-regulated genes (229):
DYNC2LI1 LTC4S NKIRAS2 SPOCK2 NPIPB7 CYC1 ADCY4 CCN3 CNGB3 PSCA ACTRT1 TPBGL POF1B HSPB6 GRIPAP1 STOX1 SMIM10 EFCC1 KRT222 PAPOLB OR7D2 HKDC1 ANGPTL5 PCDHGA1 CBR4
COL4A5 FABP1 SPATA6 GPRASP1 YIF1B SPR FAM222A SELPLG TMPRSS4 FRMPD2 FLI1 AGR2 CLEC19A MYF6 CHRNA6 HS3ST6 TEX19 SERTM2 SMIM43 ARMCX5-GPRASP2 SERPINA6 PTPRH BCO1 TBATA MRPS11
CSNK2A3 NGB RPL3L ZSWIM5 DDI1 OLFM4 PLGLB1 NAT16 FHL3 NIPAL4 SLC36A2 NFAM1 IFNK BIRC7 DDX6 SPATA9 CLIC5 MUSK LGALS7B S100A14 LHFPL7 RSPH10B2 GGN HAMP LOC102724877
MUC16 PLVAP GPR17 PABPC1L2B FAM3B PLEKHO1 ZMYND12 SCUBE2 STAB2 HTR3E UAP1L1 TPX2 TEX12 ZNF98 FAM151A FRK LMOD2 DSG1 PRMT2 RTN4RL1 SDSL ARK2C SLC6A13 CRB1 NMUR2
DNAH12 UBL4A TARBP2 SHE MS4A13 IHO1 HRH1 MIA2 APOO ZNF181 SLC22A11 CHRFAM7A SLC46A1 PCDH19 LMNTD2 MYADML2 SLX1A BTBD9 QPCTL DCAF12L2 TM4SF20 SLC4A9 DUXB EPGN PRRT4
NACA2 SPNS2 KCNH6 NFIX RNF17 TENT5D MOB1B MAGEC3 SYBU ACY3 SCRT1 SMARCAL1 MEIOB CARD16 PPP1CC SLC6A3 LRRTM2 KLK6 GNGT2 SPRN ROBO4 OR10A3 KCNA1 SCRT2 AP2A1
TGM1 GOLGA8T MSS51 SASH3 C6 PDF ATP1A4 SLC9A1 PRPF31 PGR ADH6 GMCL1 ANXA1 CD34 MEX3C OR3A1 KYNU SERPINB8 WDR87 SLC25A24 DYNLRB1 APOBEC3H PRPF40B POU2AF1 KCNS1
SOX30 FAM162A FOXI2 USP39 ANKRD2 NXPE1 SLC15A5 DMRT2 TMPRSS13 ZNF835 COX6B1 POMP WAS BHMT ARHGAP40 TMCO5A ASNS CEACAM8 GLRX3 CNR1 FSCN3 HLCS TBPL2 ARID3C SPATA22
LYZL1 SDF2 PENK CDHR5 GRAPL ANO3 DOC2B ISX GJA9 CHUK GZMM FER1L6 MSRB3 ALG10B DDX4 ATP6V1H SP7 TKFC FAM110D GNG8 PHF2 LMO1 PDCD1 KASH5 GAREM1
HCRT WFDC1 SYCE3 ADGRD1

Silenced gene: SCNN1A
